Gene set: CRCGN015_MCF10A.TP53.M_24H:D23
Species: Homo sapiens
Database: Harmonizome dataset Carcinogenome Chemical Perturbation Carcinogenicity Signatures
Description: n,n-dimethyl-n'-[3-(trifluoromethyl)phenyl]urea 32.18 um perturbation at 24 h in MCF10A.TP53.M (Carcinogenome)
Set type: small molecule perturbation
Association: gene-small molecule perturbation associations by differential expression of gene following small molecule perturbation
Measurement: gene expression by L1000 assay

Increased expression (79):
- SPAG4 (sperm associated antigen 4)
- ST3GAL5 (ST3 beta-galactoside alpha-2,3-sialyltransferase 5)
- VAV3 (vav guanine nucleotide exchange factor 3)
- MAPKAPK5 (MAPK activated protein kinase 5)
- RRS1 (regulator of ribosome synthesis 1)
- WDR7 (WD repeat domain 7)
- TIAM1 (TIAM Rac1 associated GEF 1)
- CTSZ (cathepsin Z)
- PRKCQ (protein kinase C theta)
- SIRT3 (sirtuin 3)
- TIMM22 (translocase of inner mitochondrial membrane 22)
- RPAP1 (RNA polymerase II associated protein 1)
- RIC8A (RIC8 guanine nucleotide exchange factor A)
- CSTPP1 (centriolar satellite-associated tubulin polyglutamylase complex regulator 1)
- GTF2IRD1 (GTF2I repeat domain containing 1)
- APH1A (aph-1A gamma-secretase subunit)
- CELSR2 (cadherin EGF LAG seven-pass G-type receptor 2)
- FBXW4 (F-box and WD repeat domain containing 4)
- ARFGEF1 (ARF guanine nucleotide exchange factor 1)
- HMG20A (high mobility group 20A)
- SLC39A7 (solute carrier family 39 member 7)
- COPS5 (COP9 signalosome subunit 5)
- ALG9 (ALG9 alpha-1,2-mannosyltransferase)
- CRYZL1 (crystallin zeta like 1)
- RBMS3 (RNA binding motif single stranded interacting protein 3)
- SRSF4 (serine and arginine rich splicing factor 4)
- ARMC1 (armadillo repeat containing 1)
- HERC2 (HECT and RLD domain containing E3 ubiquitin protein ligase 2)
- CYP26A1 (cytochrome P450 family 26 subfamily A member 1)
- PSMC3 (proteasome 26S subunit, ATPase 3)
- COL2A1 (collagen type II alpha 1 chain)
- DHX57 (DExH-box helicase 57)
- SAP130 (Sin3A associated protein 130)
- RAPGEFL1 (Rap guanine nucleotide exchange factor like 1)
- MYBL1 (MYB proto-oncogene like 1)
- MMP1 (matrix metallopeptidase 1)
- LEFTY1 (left-right determination factor 1)
- DENND2D (DENN domain containing 2D)
- PFKM (phosphofructokinase, muscle)
- ACP2 (acid phosphatase 2, lysosomal)
- STX18 (syntaxin 18)
- AARSD1 (alanyl-tRNA synthetase domain containing 1)
- IGF2 (insulin like growth factor 2)
- SYNE2 (spectrin repeat containing nuclear envelope protein 2)
- FIG4 (FIG4 phosphoinositide 5-phosphatase)
- FERRY3 (FERRY endosomal RAB5 effector complex subunit 3)
- ZNF107 (zinc finger protein 107)
- SUOX (sulfite oxidase)
- AURKC (aurora kinase C)
- EP400 (E1A binding protein p400)
- SYNGAP1 (synaptic Ras GTPase activating protein 1)
- NAGPA (N-acetylglucosamine-1-phosphodiester alpha-N-acetylglucosaminidase)
- PRSS16 (serine protease 16)
- PDE2A (phosphodiesterase 2A)
- ID1 (inhibitor of DNA binding 1)
- PMM2 (phosphomannomutase 2)
- PIGB (phosphatidylinositol glycan anchor biosynthesis class B)
- SREBF1 (sterol regulatory element binding transcription factor 1)
- CRYBB2 (crystallin beta B2)
- TSKU (tsukushi, small leucine rich proteoglycan)
- MYH2 (myosin heavy chain 2)
- AMBRA1 (autophagy and beclin 1 regulator 1)
- KLHDC2 (kelch domain containing 2)
- DUOX2 (dual oxidase 2)
- DNAJC17 (DnaJ heat shock protein family (Hsp40) member C17)
- ADH7 (alcohol dehydrogenase 7 (class IV), mu or sigma polypeptide)
- GCN1 (GCN1 activator of EIF2AK4)
- PEX5 (peroxisomal biogenesis factor 5)
- MMP2 (matrix metallopeptidase 2)
- PTCD2 (pentatricopeptide repeat domain 2)
- ETAA1 (ETAA1 activator of ATR kinase)
- NIT1 (nitrilase 1)
- PIBF1 (progesterone immunomodulatory binding factor 1)
- PHF21A (PHD finger protein 21A)
- BDKRB1 (bradykinin receptor B1)
- OAZ2 (ornithine decarboxylase antizyme 2)
- EPN2 (epsin 2)
- NDC1 (NDC1 transmembrane nucleoporin)
- RRP8 (ribosomal RNA processing 8)

Decreased expression (112):
CDK4, HMGCS1, CDC45, MRPS2, PLK1, RNF167, SLC35F2, UFM1, MSMO1, PCNA, CRK, CAB39, BPHL, PFN1, DCTD, PPP2R5E, SGK1, PPM1D, TCTA, C1QBP, IDI1, LYPLA1, SQLE, G3BP1, GRWD1,
KDM3A, CHL1, SNRPB, PDLIM2, HOPX, RGS2, AK4, MVD, NUBPL, DSG1, ARMC6, COTL1, PRX, LORICRIN, GABARAP, DUX4, AP5S1, TARS1, CALCOCO2, GRN, URM1, SPECC1L, KCNK1, CPEB1, IGFBP7,
EMC6, CYP51A1, SUSD6, COBL, LTC4S, EXOC3, ITPRID2, ADGRD2, EIF6, CD99, SLC35B1, PAIP1, SLC25A11, NPIPB5, MAN1B1, PLK2, SSNA1, IMPA1, ENTR1, APMAP, STOM, TBKBP1, SNX16, ZMAT3, AQP4,
LIMK2, PDGFA, FKBP6, NOP56, ABCG4, NUP153, KCNK7, KLK6, POLR2F, ATP6V1G1, POU3F2, SUN2, TUBA3C, SASH3, ELP5, MGAM, HLX, ABCB8, BOLA2B, SNAPC2, GSK3B, NME2, SEC61B, ZC3H15, LHX1,
CLIP4, RPS6KB2, NDEL1, MAGT1, ARPC5L, SRPRB, CYTH3, TNFAIP3, LAMA2, EPN1, VAPA, SF3B5
